Myotonic Dystrophy 1 Down-Regulated Genes In The Human Heart GSE86356
Mus musculus, Enrichr library HDSigDB Mouse 2021

Study: GSE86356
Set type: gene signatures collected for Huntington's disease research
Resource: https://www.hdinhd.org/

Genes (778):
Lefty1, Dio1, Serpinc1, Slc9a3, Mapk15, Bola3, Ccn4, Chga, Slc17a4, Lrit1, Ripply2, Unc13c, Hamp2, Cdsn, Gpr55, Adarb2, Brme1, Scnn1b, Tsga10ip, Gbp7, Dlx1, Onecut3, Elovl3, Cldn7, Sim2,
Sack1d, Btbd17, Ppm1n, Cldn19, Cryge, Slc17a8, Magea9, Aanat, Try5, Slc12a5, Slc5a5, Adad2, Syn3, Golga2, Mia2, Casp4, Cldn22, Gypa, Pdcd1, Kdf1, Ccn6, Lefty2, Ascl3, Msln, Epyc,
Boll, Myl7, Cby3, Serhl, Ap2s1, B3galt1, Hax1, Tktl2, Tbx4, Gbp2b, Cr1l, Drc12, Eddm3b, Prokr1, Cplx3, Wdr93, Rgsl1, Sapcd1, Slc22a8, Pcdha11, Snora62, Myf6, Map2k6, Fxyd7, Stpg4,
Sox21, Shisal2a, B3gat1, C1qtnf9, Ctse, Ndufb9, Krt5, Lhb, Sec14l3, Atp2a1, Lrrc56, Ffar3, Sez6, Drc11l, S100a3, Dcbld2, Otc, Il11, Terb1, Asb9, Caln1, Them5, Upp2, Kcna7, Mettl21c,
Rhbg, Fez2, Foxi3, Qrfp, Fscn2, Ankrd34b, Tfap2a, Hoxc9, Hnf4a, Mrgprb3, Cdh3, Rfx4, Adgra1, Fate1, Pou3f3, Itih2, Lrrtm1, Krt39, Tpbgl, Gucy2f, Armc12, Nkx2-6, Slc35g3, Tmem125, Drd1,
Aipl1, Ankrd22, Tm4sf19, Lipf, Tnnc2, Tmem52, Upf3b, Bhlha9, Hao1, Klk6, Aadacl2, Trim10, Cacnb1, Slfn14, Tlx2, Cdx1, Sim1, Myrfl, Nxf7, Drd2, Daw1, Pcsk1n, Lrrc43, Rs1, Slc7a9,
Csnk1a1, Duoxa2, Apoc4, Cgn, Zic1, Cfap65, Fam72a, Dusp26, Emx1, Emx2os, Psca, Ppp1r27, Wfdc8, Cers3, Aqp5, Fgg, Gal3st2c, Trim31, Pip5kl1, Noxo1, Myoz3, Ndst4, Grin1, Pkmyt1, Htr3b,
Nlrp5, Serpine1, Armh2, Cldnd2, Clrn3, Akr1d1, Glis1, Kcnk10, Nxnl2, Rtn4rl2, Epgn, Ern2, Ms4a3, Meig1, Slc27a2, Rtkn2, Snhg6, Trappc3l, Tbx22, Trh, Tfap2b, Gsc, Oxt, Slc34a3, Hoxa3,
Gjb3, Mobp, Lta, Rnf183, Astl, Dcst2, Tulp1, Lemd1, Adcy8, Acsm4, Cdh18, Il9r, Grhl2, Lypd2, Muc16, Cd27, Rhcg, Chrm1, Ripply1, Ttll9, Ppp1r2, Kcns1, Wipf3, Slc26a5, Npas1,
Wfdc2, Pglyrp1, Kcnv1, Tex44, Kctd16, Alox15, Mucl3, Syt3, Agbl2, Mfsd2a, Pcp2, Fam47c, Nkpd1, Rnf157, Nudt4, Hsd3b9, Lgr5, Xkr7, Tsacc, Nfu1, Cnih2, Ccdc38, Mrln, Asb16, Tmem130,
Syt6, Ocm, Cc2d2b, Carmil2, Dyrk1b, Tbpl2, Ambp, Ssc4d, Olig1, Anxa8, Prr27, Nrn1l, Arc, Adcy2, Meiob, Apoa4, Prkag3, Cdh15, Cacna1b, Onecut1, Ddx25, Ppef2, Tpt1, Fgf6, Ebi3,
M1ap, Hecw1, Tpm3, Lrrc74b, Rho, Miox, Rsph6a, Pde6h, Hgfac, Ctsl, Dnajc5b, Sdr16c5, Hoxb7, Lgi1, B4galnt2, Tmem191, Ccin, Efcab10, Galntl5, Fam181b, Slc39a12, Esco2, Tmem213, Lmod1, Slc39a5,
Slc35d3, Trpm1, Prr18, Celf3, Slc25a48, Ctxn1, Klk13, Tex22, Tafa4, Plpp4, Nkx2-4, Cage1, Fam170b, Rln1, Serinc4, Hnf1a, C2cd4a, Rrh, Fscb, Krt24, Scgb3a2, Ugt1a1, Cdhr4, Slc17a3, Amot,
Hoxa6, Serpinb7, Cnksr1, Cers1, Tnfaip8l3, Otud6a, Atp2b2, Fam217a, Kiss1, Il17b, Pate4, Tsga13, C2cd4d, Cd5l, Pnma5, Mansc4, Ckm, Cenpw, Pianp, Mpl, Mab21l4, Tchhl1, Tmprss11a, Trim46, Cltrn,
Lcn8, Sowaha, Fgf22, Fcamr, Kcna10, Dkk1, Tex29, Lmx1a, Obp2a, Mybl2, Ifnb1, Otoa, Defb1, Fgfbp1, Tpsb2, Usp12, Sult1e1, Tmem92, Amelx, Lgals9, Gng13, Fcrl1, Sh2d4b, Spata22, Cldn1,
Smim18, Clnk, Gucy1b2, Tex46, Arl5c, Kera, Scn10a, Ttll10, Fbxo15, Tmc2, Gtf3a, Lhx2, Obp2b, Prkcg, Adm2, Apoc2l, Strc, Wnt10a, Ccdc178, Slc22a6, Rln3, Tmem150b, Tmem151a, Sp6, Htr1b,
Nectin4, Hsd17b6, Pnpla1, Pax9, Lrrc71, Ngef, Kcnb2, Tex38, Nuf2, Crocc2, Elfn2, Htr1d, Sfta2, Tdh, Trpv6, Cyp27b1, Zscan10, Gpr158, Dlgap2, Krt20, Gprc6a, Slc9a2, Cyp26c1, Gjc3, Eps8l3,
Ccdc33, Mroh2b, Espn, Kir3dl1, Top2a, Pde6g, Ccl22, Stpg3, Matk, Kcnh6, Ankrd13a, Nat8f6, Tmem233, Cyp7a1, Abcb5, Dnmt3l, Cdnf, Fem1a, Igdcc3, Plekhn1, Ceacam2, Tfap2c, Lipn, Rbm46, Cldn6,
Ly6g6c, Prdm13, Sh2d7, Pabpn1l, Pnldc1, Gstt2, Cutc, Homer3, Hoxd8, Cacng7, Ctla4, Nebl, Tspo2, Cysrt1, Gabrg3, Ctrb1, Majin, Aurkb, Spink6, Insl3, Rprml, Stmn2, Ankrd1, Atp1a4, Myo3b,
Gcnt3, Nhlh1, Ltb, Ttll2, Dmrtb1, Ripk4, Cfap97d1, Slc6a7, Mroh9, Ism2, Sfxn4, Panx2, Trpv5, Castor2, Nxn, Cox8c, Wnt8b, Aqp6, Ly6g6f, Gdpd4, Prb1b, Dnaaf19, Prss3l, Chrna10, Asb17,
Ranbp2, Gp9, Il1rapl2, Tm4sf20, Sult2b1, Prr19, Pet100, Catsperz, Nanos3, Paupar, Rtn4r, Krt40, Slc38a8, Usp43, Blk, Guca1a, Rptn, Clvs2, Nyap1, Pmel, Agxt, Spink13, Ncr1, Cblif, Acot6,
Lct, Stap1, H3c15, Dqx1, Slc18a1, Asgr1, Tle6, Foxd4, Dmrta2, Phex, Cenpm, Hoxa9, Serpinb2, Spocd1, Cst9, Sp7, Bdkrb1, Wfdc6a, Tmem238, Cldn24, Icos, Dlx3, Atp6v0d2, Ftcd, Tnip3,
Wnt16, Ugt1a9, Hao2, Adgrf1, Dydc1, Lrrc26, Pdzd7, Slc6a15, Abhd16b, Cacna1e, Vgll1, Ptcra, Galnt9, Rbmxl2, Krt222, Selenok, Chrna2, Kpna7, Actl7a, Rd3, Lsmem1, Rabl6, Phox2a, Klhl33, H2ab2,
Gngt1, Dlgap5, Sap25, Spata45, Mmp21, Proz, Banf1, Cfap43, Hoatz, Hipk4, Capza3, Dcst1, Pitx1, Pcdh15, Hsd17b2, Syne4, Sdc1, Thpo, Myl6b, Ttc23l, Mylk2, Adra1d, Nlrp6, Ggn, Rimbp3,
Tmod4, Krt23, Ezhip, Crb3, Cenpf, Klhl14, Slc26a3, Nudt10, Prss8, Fignl2, Npy4r, Gm5414, C2cd4b, Fam181a, Hoxa5, Nr5a1, Orm1, Gal3st1, Krt15, Notum, Stag3, Slc13a5, Acod1, Col11a2, Ccdc83,
Matn3, Foxj1, Bicdl2, Ccdc27, Slc22a2, Nlrp2, Fbxo39, Cfhr1, Abcg5, Magea6, Mmel1, Mogat2, Rnf17, Ascl5, Hrg, Dmbx1, Dynlt4, Chst4, Grk1, Il31ra, Kcnma1, Prg2, Krt14, Pfdn6, Ido2,
Gnat2, Gpr26, Bpi, Shcbp1l, Slc24a5, Pcsk9, Gpha2, Cort, Drd4, C9, Hapln4, Pcdha6, Deup1, Ubash3b, Upk1a, Anp32a, Lhfpl4, Rtbdn, Pabpc1, Ces5a, Krt80, Map3k15, Neu4, F2, Matn1,
Rhov, Slurp1, Slc10a4, Apof, Serpinb13, Osbpl7, Tmem253, Hnf4g, Dlgap3, Cenps, Capn3, Plscr1, Ssr3, C1ql2, Ooep, Nrg3, Lrrc20, Acr, Klhdc8a, Ceacam20, Nron, Mrgprd, Bnc2, Vsig8, Slc6a11,
Plek2, Npffr2, Antxrl, Actl7b, Ppp3r2, Ccl7, Bpifb1, Eras, Upk3b, Actl6b, Fam187b, Ankrd55, Dleu7, Smim17, Fbxo24, Fgf16, Pfn4, Rad23a, Krt73, Calhm4, Rab3b, Ctnna2, Ntng1, Cdc45, Gpr132,
Prss51, Eef2kmt, Susd3, Ckap2l, Bin1, Cabcoco1, Crlf2, Mki67, Pth2r, Podnl1, Rxfp1, Slc44a4, Tex55, Nek2, H3c13, Jph4, Scrt1, Ccdc73, Tmsb15a, Rgs8, Camkv, Lbx2, Septin3, Kcns3, Lyg2,
Trim72, Pcdha7, Cenpa, Trgc3, Pkib, Smim31, Agmat, Pate1, Lrp1b, Mpp4, Clca1, Myl10, Tmprss12, Rad9b, Grhl3, Crybb3, Fbp2, Ccl20, Lkaaear1, Hephl1, Sh3gl3, Klk1b3, Il13ra2, Smim22, Jph3,
Tex35, Ncmap, Actrt1
